TP53INP2_OE_GDS5053_312_mouse_Skeletal muscle
Mus musculus (genes given as human orthologs), Harmonizome dataset GEO Signatures of Differentially Expressed Genes for Gene Perturbations

Study: GDS5053
Link: http://www.ncbi.nlm.nih.gov/geo/query/acc.cgi?acc=GDS5053
Set type: gene perturbation
Association: gene-gene associations by differential expression of gene A following perturbation of gene B
Measurement: gene expression by microarray

Increased expression (198):
RGS6, LMTK3, RAB25, LPCAT3, EIF4A3, CD1D, MRPL16, SLC7A8, CDKL4, DOC2B, LGALS3, SNTB1, PROM1, TTLL4, TBC1D14, RFX7, TNFRSF1B, CCT2, FASN, ARRDC2, GABRR2, ITGA7, SLC67A2, RASSF4, MRPL47,
TAS1R3, CD28, CDK9, MAPKBP1, CARD11, FAT2, ARHGEF12, P2RX2, MSC, KRT73, KCNA4, TMEM25, MOCS2, ACAT1, WDR91, UBE2U, CIRBP, DSG1, SMPD2, LCN2, OPRM1, ASNS, ZNF282, RHBDL3, IER2,
GADD45A, SLC2A3, SCARA5, CS, CDK2, DUSP7, SLC13A2, PNMT, ACR, EXOSC6, GNMT, LGALS4, SERTAD2, LRIG3, PLPPR2, SETD5, TMEM219, BMP1, DNASE2, KMT2C, HOXC5, SELENOT, DNMT3A, NOC3L, TAL2,
CX3CR1, LBP, BUB1, GOLM1, PYGL, NUDT19, AEBP2, EIF2AK2, TRARG1, MMD, CD200R1, RAB7A, GPT2, IL6R, ZBP1, ZNF473, SLC30A2, TF, MYBPH, CYP2F1, LMO4, REEP1, FBXO9, WNT4, ZNF598,
PDE4DIP, DNAAF5, KANSL3, RBP4, TSKU, MYO5B, CHST1, SCD, HIGD1B, FAM47E, LTB4R, MSRB1, FAH, SERF2, SPINT4, ADGRL3, ING4, DNPH1, ARSK, DDX21, CDH4, KLHDC7A, CIDEA, OBP2B, LEP,
CEBPA, STC1, CACNA1F, DRAM1, AMN1, H3C7, H2BC11, ZFYVE19, DQX1, LRRN2, ALDH3A1, GRAMD1B, GTF2H5, IL18, LNPEP, HACD2, CTXN3, PNMA3, TRPC7, HP, CCDC110, TIMM17A, CYTL1, ROCK2, OSBP,
PDGFC, SLC22A12, SLC36A2, ABI1, CHD9, HPD, ASB15, PPP1R3A, MUSK, PDE3B, TMEM59, LY75, DAGLA, MRPS14, ENTPD8, BBS2, ADIPOQ, SPG21, CD80, BAG1, TFCP2L1, GLB1L2, SPACA7, FMO3, ADA,
CA5B, IGSF8, PEG3, NEK8, PLPPR3, FOXA1, ZWILCH, CDO1, EGR1, PSMA2, NIP7, ADCY1, TMEM51, STRA6, ZCCHC12, KIAA1191, SYNC, HOXB5, FEV, PRXL2A, FMNL3, TMEM45B, PRKAR2B

Decreased expression (264):
KLF2, DDIT4L, PAX9, DKK3, KDR, NDUFS2, TMEM158, COX14, ID3, PIK3R5, PIGK, POLR2H, XBP1, SERTAD4, SLC10A3, TMEM185B, DCTN1, FAM234A, OTUD1, HS3ST3A1, FBXW7, WLS, TRMT5, LIN7B, SLC25A25,
HNRNPUL1, RNF34, FEM1A, CARNS1, TRIO, VTN, COMP, NT5DC2, GMNN, NOXRED1, PLA2G1B, TMEM67, GALNTL6, SHISA2, GABRG3, ANKRD37, CLSTN3, IFT80, HTRA4, TMED8, PLS3, EXPH5, IRX4, BTNL9, IRS1,
DLX6, DUSP1, GCK, FBXL15, ASL, P4HA2, ANKRD61, PIGT, NRK, SLF2, IRX3, ACTL7A, SLC71A2, BTBD7, KLRD1, CYP4F22, AZIN1, PARP10, PRND, TUFM, GPR65, MSANTD4, F2R, RASD2, PPP1R27,
PPARGC1B, ERBIN, RBP7, RGS11, PTPN3, NANP, SH2D6, STAM2, METTL8, CMTR2, KLF4, ANKRD1, TCF20, IL1RAPL2, COL6A3, DPYSL3, ANTXR1, RANBP6, NINJ1, CHID1, SLC4A4, TMEM71, TRAT1, ADCY6, CIMAP1A,
EEF2K, GEM, EPOR, PWWP2B, CXCL16, DNAJB1, CCDC117, GRK1, MICAL2, SANBR, NEDD9, METTL25, KBTBD3, CTNNA3, RAB33B, EMILIN2, PDPR, IFT57, ID1, SLC60A2, NINL, TMEM37, IFT88, IBA57, ZNF770,
ASB18, XIRP1, SLC7A2, BMP15, KIF21A, MND1, STK3, USF3, ZBTB26, CNKSR3, CD68, PTGDR2, ABTB2, ZBTB1, SSBP4, NR4A3, PTCH2, AMY2A, SLC17A5, ATP6V1A, CD93, SOS1, REXO4, SLC20A1, PHF2,
RABGGTB, TBC1D4, CD248, TLR1, PIP, PRKAA1, TNFRSF12A, WDR59, TSHZ1, ESR1, MED7, SLC7A11, FAM110B, CCN5, MRTFA, PPP1R10, KIF5C, CIAO2B, UCHL1, SPEF2, SAMTOR, ZNF35, MSS51, CSTA, BCL6B,
MYOD1, FAM76B, BAG3, COQ10B, ITGB1BP1, SOCS2, CDK18, MMP12, CNPY4, COL7A1, NOTCH3, OCIAD2, KANSL2, GRB7, FZD7, SYT8, WDFY3, KRTAP13-2, GPR183, IQSEC2, FOSL2, KCNK1, MPPED2, ESRRG, AGBL5,
ANKRD2, ASAH1, TMEM151A, GPS1, PPFIA2, KCNG4, RAE1, ARL6IP1, CD4, KIDINS220, KDM5C, ACSL3, FOXN2, CYB5B, ACTG1, DNASE1L3, SFXN3, WNT3A, ZSWIM7, APOLD1, QRSL1, LAMB1, MAN2A1, UBXN7, CYB5R2,
EDA2R, C3, LRCH2, CPEB1, NDUFA7, HLA-DQB1, FAM167A, INSIG1, CDH9, ATP1B2, TPI1, IRGM, ARPP21, IL15, KLHL30, PRSS56, PHOSPHO2, KBTBD4, GNAI3, AMD1, DUSP16, PITPNM2, LCA5, ANGPT1, DACH1,
GIMAP6, CHAD, PIK3R6, TSPAN6, ERCC2, PLEKHB1, CACNA2D3, GFPT2, EMP1, TSPAN8, C1GALT1C1, MAP1B, FOS, DHX37
